Genes Up-Regulated In Neuro2a Htt25Q-ni Vs Htt72Q-ni Vs Htt72Q-i: Transcriptional Signature 4 PMID28743452
Mus musculus, Enrichr library HDSigDB Mouse 2021

Study: PMID:28743452
Set type: gene signatures collected for Huntington's disease research
Resource: https://www.hdinhd.org/

Genes (381):
Hpcal1, Map1lc3b, Rps16, Tiparp, Trim32, Calm3, Ciao1, Eif4b, Ubd, Hnf4a, Caprin1, Cenpb, Akna, Tmem8b, Kdr, Aamp, Gli1, H2ax, Actg1, B2m, Pdcd10, Ppa1, Unc119, Cdk5rap3, Phf8,
Txndc17, Pin1rt1, Rps20, Snx1, Nudcd2, Zfand3, App, Slu7, Slc39a3, Ube2h, Plin3, Tsg101, Ube2e2, Pdlim2, Gss, Elavl1, Loxl2, Vdr, Mdm2, Alk, Derl1, Il10rb, Map3k1, Ptgs1, Vegfc,
Ryk, Smurf1, Smad5, Pltp, Procr, Rab31, Dhps, Hspe1-rs1, Cct5, Chd2, Cst3, Stk32c, Rara, Lrp2, Cerk, Plk1, Amot, Fgfr2, Slc23a2, Fyn, Sparc, Pim1, Pml, Mogat2, Sirt5,
Pan2, Snrnp200, Lamtor5, Tbck, Atxn1l, Lrrc41, Sptb, Neo1, Ptch1, Npm1, Sh2b3, Pim3, Cln6, Crk, Myh9, Akt1, Bard1, Hdac3, Brca1, Amotl1, Nenf, Sumo2, Ddr1, Ilf3, Ube2e1,
Apoc3, Palm, Wipi1, Arid5b, Agtrap, Sp1, Ep300, Cotl1, Mrpl53, Ywhae, Fanci, Crebbp, Actn1, Hdac4, Tet2, Cd4, Prdx1, Dag1, Terf2, Vkorc1, Stat6, Bmyc, Lama5, Map3k7, Dpysl3,
Tmem63a, Reep6, Rps27a, Tmem176a, Usf2, Hivep1, Egfr, Erbb2, Ptpro, Il10, Muc1, Rab8b, Hif1a, Flna, Nr4a1, Tk1, Gpr146, Sptan1, Eps8l2, Strn, Snrnp40, Septin5, Rhoa, Cda, Prdm8,
Apoa2, Stat3, Cstb, Hlx, Xrcc5, Pdxk, Ubqln4, Kat2b, Abcc2, Septin8, Grb10, Sh3gl2, Mthfd1l, Eef1d, Ndel1, Ubqln1, Osbpl9, Rpl3, Hdac2, Stra6, Vta1, Trip6, Cdkn1a, Efs, Rasa1,
Rpl10-ps3, Nedd4, Fblim1, Pomc, Megf10, Tinagl1, Csnk2a1, Esr1, Flcn, Abl1, Cpeb4, Card9, Pias3, Mybbp1a, Rxra, Sarnp, Cavin1, Poli, Bace1, Anxa6, Vhl, Cd47, Atp1a1, Flot1, Pxn,
Apoe, Vapb, Cdk9, Stat1, Deptor, Ezr, Erbb3, Cebpb, Lrp2bp, Aldh2, Gnaq, Ubr5, Dazap2, Ldlrap1, Paxip1, Lck, Cops5, Runx3, Ptpn11, Fas, Ube3c, Cdc42, Fermt2, Hnrnpm, Tmem86a,
Niban2, Dvl2, Cbl, Ubc, Gtf3c4, Kat5, Tgm2, Mapk6, Snca, Alkbh6, Sesn2, Rsbn1, Itga3, Kcnab2, Hdac7, Xrcc6, Lamtor3, Ctsb, Ccnd3, Jup, Rpsa, Itm2c, Hsp90aa1, Alb, Smad2,
Nedd8, Vcl, Rnf114, Ropn1l, Rps6ka1, Zyx, Afap1l1, Nck1, Septin2, Ppp2r1a, Nr1d1, Gsn, Jak2, Pdia3, Ywhaq, Usp22, Phb2, Rpl7, Gapdhrt2, Socs5, Socs7, Src, Hvcn1, Fn1, Birc3,
Slc8b1, Bcr, Stat5a, Sh3kbp1, Thbs1, Cct7, Gm2a, Cavin3, Mtor, Hnf1a, Pcna, Tle1, Stard4, Gna12, Ube2i, Slc44a1, Maged1, Septin4, Fcgrt, Stx7, Pck1, Rgs4, Ddrgk1, Birc2, Iqsec2,
Rps14, Ube2u, Mapk3, Etv5, Il4, Usp5, Rubcn, Hk1, Egr1, Calr, Pclaf, Gabarap, Mef2d, Atp6v1h, Rnf41, Dtnbp1, Lyl1, Gnaz, Hgs, Inpp5d, Antxr2, Id2, Snapin, Armcx3, Sqstm1,
Smc3, Maml1, Vapa, Fabp3, Nbr1, Arhgef11, Tgfbr2, Tjp1, Ash2l, Hspg2, Atxn1, Ywhaz, Fbln2, Tbc1d9b, Ptk2, Arl4d, S100a8, Syk, Prkcd, Polr2f, Ywhab, Faim2, Rpl29, Lmna, Tada3,
Maf1, Fzr1, Tubg2, Cdh1, Grb2, Nup205, Syne1, Rab22a, Wwtr1, Smad3, Col3a1, Akt1s1, Mapk1, Sun2, Hexa, Cav1, Eif4g1, Shc1, Map1lc3a, Sorbs3, Creb3l2, Shmt1, Birc5, Rps6ka5, Vdac1,
Notch1, Mxd1, Arrb1, Tcn2, Ptgis, Nhlrc1
